CPC014 HEPG2 6H-BRD-U51951544-10.0
Homo sapiens, Enrichr library LINCS L1000 Chem Pert

Set type: genes differentially expressed after treatment with a drug or compound
Resource: https://clue.io/

Up-regulated or higher (47):
CCDC81, IGFALS, IER3IP1, PDGFRL, PHC1, DNASE2, HAVCR1, C2CD2L, SLCO5A1, PTMA, ATXN2L, KLK13, ATF7IP, TOR1AIP1, OPRM1, CLCNKB, TAF1D, IGHM, INPP5B, CAMK2B, ARHGAP19, RAB11FIP2, EDA, MAP4K5, ZNF512B,
PLEKHJ1, ARHGDIA, NRP1, APMAP, NPY, CYP39A1, ACOX1, PNOC, MAPRE3, PRDM5, IQGAP1, LMO4, ITGA8, MAGI1, BTBD3, KRT16, BBIP1, FGFR3, ICA1, NR3C1, DTNA, RNF19B

Down-regulated or lower (154):
ACADL ACO1 ADCK2 AGRP AKAP13 AKT3 ANGPTL2 ANKRD55 APBA1 APEH APOC4 APOE AQP4 ARG2 ARHGAP32 ARID5B ARL4D ARPC2 ART1 ASB1 ATG9A ATP8B4 AUH AUP1 BABAM2
BCAN BCAT2 BRCA2 BSPRY C14ORF56 C1orf35 CA12 CACNB1 CALU CARD9 CASP3 CBR3 CCDC40 CCDC85C CCKBR CCN2 CCND3 CCT8 CD163 CD6 CDH1 CDK5R1 CELSR1 CHI3L1 CLDN11
CLDN15 CLEC16A CLPTM1 CNIH1 COPS7A CORO1A CPN2 CREBL2 CTF1 CTRL CTSD CUL4B CUL5 CYLD CYP27B1 DAP DAXX DCLK2 DDIT4 DDX19A DEPDC5 DKK3 DMAC2L DNAI2 DNAJA3
DNALI1 DOC2B DR1 DSN1 EDNRB EED EGFR ELAC1 EML3 ENTREP3 EPOR FBXL12 FGFR2 FKBP4 FNBP1 FOXA2 FTCD FUS GABRR2 GGTLC2 GJB1 GNAS GOLGA2 GOSR1 GUCA1A
GULP1 GYG2 HAND2 HDAC6 HLA-C HOXD10 HROB HSPH1 IARS2 ICAM3 IFT38 IGSF9B INPP1 ISOC1 JADE2 JPT2 KHDC4 KLHL21 LIPA LRRC15 MAP2K5 MBOAT7 MELK MNAT1 NPEPL1
NREP NUS1P3 NUSAP1 OXA1L PAXBP1 PLEKHH3 PLOD3 PLXNA1 PPIC PTK2B RECK RPL18 RPN1 SGCB SH3BP5 SIKE1 SLC22A1 SMNDC1 SORBS3 SPAG7 STAT3 STAT5B TMEM97 TOMM70 TRAK2
TSR3 USP14 XPO7 ZNF586
